Set: GSE103124_2_v_0_bmpr1a_mouse
Species: Mus musculus (genes given as human orthologs)
Database: Harmonizome dataset RummaGEO Gene Perturbation Signatures
Description: activatedwt strain/background c57bl/6 /variation wild type cd4+ cells age 8 12 weeks cona activated cd4+cd44+cd62l foxp3gfp flow sorted mixed lymph node spleen cell populations isolated normal b6 mice expressing reporter transgene presence lps 3 days vs activatedbmpr strain/background c57bl/6 /variation bmpr1a/cd4cre cd4+ cells age 8 12 weeks cona activated cd4+cd44+cd62l foxp3gfp flow sorted mixed lymph node spleen cell populations isolated conditional knockout mice expressing reporter transgene presence lps 3 days (RummaGEO, )
Study: GSE103124
Link: https://rummageo.com/term-search?q=GSE103124
Set type: gene perturbation
Association: gene-gene perturbation associations by differential expression of genes across RNA-seq samples from NCBI GEO
Measurement: gene expression by RNA-seq

Increased expression (58):
- AK2 (adenylate kinase 2)
- ANKRD29 (ankyrin repeat domain 29)
- APEX1 (apurinic/apyrimidinic endodeoxyribonuclease 1)
- ATP6V0E2 (ATPase H+ transporting V0 subunit e2)
- CAPS2 (calcyphosine 2)
- CCDC177 (coiled-coil domain containing 177)
- CCN5 (cellular communication network factor 5)
- CCNB1IP1 (cyclin B1 interacting protein 1)
- CGNL1 (cingulin like 1)
- CLDN23 (claudin 23)
- COX18 (cytochrome c oxidase assembly factor COX18)
- DCHS1 (dachsous cadherin-related 1)
- DYNLL2 (dynein light chain LC8-type 2)
- EDARADD (EDAR associated via death domain)
- EHD1 (EH domain containing 1)
- EIF5A2 (eukaryotic translation initiation factor 5A2)
- EPHA8 (EPH receptor A8)
- EXOSC3 (exosome component 3)
- GLUD1 (glutamate dehydrogenase 1)
- HCCS (holocytochrome c synthase)
- IFI44L (interferon induced protein 44 like)
- IL33R (interleukin 33 receptor)
- KLK14 (kallikrein related peptidase 14)
- KPNA1 (karyopherin subunit alpha 1)
- KYAT3 (kynurenine aminotransferase 3)
- LBHD2 (LBH domain containing 2)
- LEO1 (LEO1 component of Paf1/RNA polymerase II complex)
- MCOLN3 (mucolipin TRP cation channel 3)
- MPG (N-methylpurine DNA glycosylase)
- MRPL40 (mitochondrial ribosomal protein L40)
- MUSK (muscle associated receptor tyrosine kinase)
- NBDY (negative regulator of P-body association)
- NDN (necdin, MAGE family member)
- NLRP1 (NLR family pyrin domain containing 1)
- NTRK3 (neurotrophic receptor tyrosine kinase 3)
- ORMDL2 (ORMDL sphingolipid biosynthesis regulator 2)
- PARP1 (poly(ADP-ribose) polymerase 1)
- PGM3 (phosphoglucomutase 3)
- PHYHIP (phytanoyl-CoA 2-hydroxylase interacting protein)
- PSMC5 (proteasome 26S subunit, ATPase 5)
- PTPN14 (protein tyrosine phosphatase non-receptor type 14)
- RAB3IL1 (RAB3A interacting protein like 1)
- RNF183 (ring finger protein 183)
- RXRA (retinoid X receptor alpha)
- SCN1B (sodium voltage-gated channel beta subunit 1)
- SEZ6L (seizure related 6 homolog like)
- SLC12A2 (solute carrier family 12 member 2)
- SLCO2B1 (solute carrier organic anion transporter family member 2B1)
- SMC1B (structural maintenance of chromosomes 1B)
- STRA6 (signaling receptor and transporter of retinol STRA6)
- TLR6 (toll like receptor 6)
- TMEM223 (transmembrane protein 223)
- TNFRSF10B (TNF receptor superfamily member 10b)
- TOGARAM2 (TOG array regulator of axonemal microtubules 2)
- TPGS2 (tubulin polyglutamylase complex subunit 2)
- WDFY4 (WDFY family member 4)
- WLS (Wnt ligand secretion mediator)
- XKR6 (XK related 6)

Decreased expression (33):
- KLKB1 (kallikrein B1)
- MTMR7 (myotubularin related protein 7)
- SCG2 (secretogranin II)
- ARMH1 (armadillo like helical domain containing 1)
- CBLB (Cbl proto-oncogene B)
- ZFC3H1 (zinc finger C3H1-type containing)
- GARIN1B (golgi associated RAB2 interactor 1B)
- PDE4B (phosphodiesterase 4B)
- INSL3 (insulin like 3)
- SPINT2 (serine peptidase inhibitor, Kunitz type 2)
- SERPINB5 (serpin family B member 5)
- CHRND (cholinergic receptor nicotinic delta subunit)
- THRB (thyroid hormone receptor beta)
- MMP28 (matrix metallopeptidase 28)
- NUP210 (nucleoporin 210)
- ASTN2 (astrotactin 2)
- SUSD1 (sushi domain containing 1)
- NCOA4 (nuclear receptor coactivator 4)
- LAG3 (lymphocyte activating 3)
- FAM114A1 (family with sequence similarity 114 member A1)
- CCDC22 (CCC complex scaffolding subunit CCDC22)
- AIG1 (androgen induced 1)
- SDCBP2 (syndecan binding protein 2)
- PIP5K1B (phosphatidylinositol-4-phosphate 5-kinase type 1 beta)
- ADCYAP1R1 (ADCYAP receptor type I)
- TMEM254 (transmembrane protein 254)
- SH3BP5 (SH3 domain binding protein 5)
- SLC8A3 (solute carrier family 8 member A3)
- LDB3 (LIM domain binding 3)
- CREB3L2 (cAMP responsive element binding protein 3 like 2)
- CLEC4F (C-type lectin domain family 4 member F)
- KATNA1 (katanin catalytic subunit A1)
- HESX1 (HESX homeobox 1)
